Gene set: Expression In R6/1 HD Mice GSE59571
Species: Homo sapiens
Database: Enrichr library HDSigDB Human 2021
Study: GSE59571
Set type: gene signatures collected for Huntington's disease research
Resource: https://www.hdinhd.org/

Genes (1142):
ABCA17P, ABCA7, ABCC12, ABCC8, ABHD14A, ABI3BP, ABLIM2, ACKR2, ACTN2, ACTR5, ACVR1C, ACY1, ADAM12, ADAMTS2, ADAMTS3, ADCY5, ADCY9, ADGRB2, ADGRF4, ADGRG2, ADORA1, ADORA2A, ADRA2B, ADRA2C, AFMID,
AGBL4, AGFG2, AGL, AGTR1, AHCY, AHI1, AIFM3, AIPL1, AJAP1, AKAP5, AKAP9, AKT2, AKT3, ALCAM, ALDH8A1, ALDH9A1, ALOX12B, ALYREF, AMZ1, ANKRD33B, ANKRD35, ANKRD45, ANKRD63, ANKS1B, ANO2,
ANO3, ANXA9, AOAH, APELA, APPBP2, ARG2, ARHGAP10, ARHGEF33, ARHGEF39, ARID3B, ARMCX5-GPRASP2, ARPP19, ARPP21, ARRDC1, ARSI, ASAP3, ASB16, ASB2, ASB9, ASL, ASPHD2, ATAD2B, ATF6, ATP1A1, ATP2B1,
ATP2B2, ATXN1, BACE2, BAG2, BAG3, BAIAP2, BAIAP3, BANK1, BARHL1, BARX1, BBX, BCL11B, BCL2L15, BCR, BEX3, BIRC7, BLOC1S1, BLVRB, BMP7, BMPER, BNIP2, BNIP3, BORA, BPIFB1, BPIFB3,
BRMS1, BSPH1, C2CD4A, C2CD4B, CA11, CA12, CA2, CA5B, CABLES1, CACNA1E, CACNA1I, CACNA2D3, CACNB1, CACNB3, CACNG4, CALM1, CALN1, CAMK1D, CAMK1G, CAMK2B, CAMK2N1, CAMK4, CAMKK1, CAMKK2, CAMKV,
CAND2, CAP1, CAST, CATSPERD, CATSPERT, CBR3, CBX4, CCAR1, CCDC138, CCDC177, CCDC187, CCDC191, CCDC3, CCDC42, CCDC77, CCDC78, CCDC88C, CCL25, CCM2, CCNA2, CCNO, CCR1, CD247, CD248, CD3G,
CD4, CD59, CDC20, CDC25A, CDC25B, CDC42EP1, CDC42EP3, CDC50B, CDCA2, CDCP1, CDH13, CDH9, CDK17, CDKL1, CDKL5, CENPW, CEP120, CEP164, CEP192, CEP97, CFAP184, CFAP300, CFAP57, CHAT, CHD3,
CHID1, CHN1, CHRDL1, CHRM4, CHST15, CHST4, CHTF18, CIAO3, CIB3, CKB, CKS2, CLCN1, CLDN1, CLDN23, CLDND2, CLEC12A, CLEC1B, CLEC4D, CLEC4E, CLEC9A, CLN3, CLRN2, CLSPN, CMSS1, CNKSR2,
CNNM3, CNPY4, CNR1, CNTN4, CNTN5, CNTNAP1, CNTNAP3, CNTNAP3B, CNTNAP3C, CNTRL, COCH, COL19A1, COL20A1, COL6A2, COL6A4P1, COL6A4P2, COL6A5, COL9A2, COLEC11, CORO2A, COX16, COX6A2, CPB1, CPLANE2, CPNE5,
CPNE9, CPOX, CRACDL, CRISPLD1, CRYM, CSF2RA, CSNK2A2IP, CST6, CTXN1, CUL7, CWC27, CYLD, CYP17A1, CYP27B1, CYP2AB1P, CYP2S1, CYP46A1, CYP4A11, CYP4A22, CYP4F22, CYS1, CYTIP, DACH1, DBP, DCDC2,
DCHS1, DCLK1, DDIT4L, DDN, DDX11, DDX11L8, DDX12P, DDX21, DDX3X, DDX3Y, DEGS1, DEPTOR, DGAT2L6, DGKA, DGKB, DGKI, DGLUCY, DHRS3, DHRS4, DHRS4L1, DHRS4L2, DHX37, DIO2, DIRAS2, DLGAP3,
DMBX1, DMKN, DNAAF11, DNAH1, DNAJC8, DNHD1, DOK3, DOK4, DPH1, DPP4, DPY19L3, DPYD, DRC4, DRD1, DRD2, DRD5, DTNB, DTX3L, DUOXA2, DUSP13B, DUSP14, DUSP15, DUSP16, DUSP19, DUSP6,
ECE2, ECEL1, ECT2, EFCAB5, EFNA3, EGF, EGR1, EGR2, EGR3, EHD4, EIF2AK2, EIF4EBP1, ELAC1, ELAPOR1, ELP4, EML1, EPB41L4B, EPHX1, EPO, ERC2, ERLIN1, ERMARD, ETFRF1, F2RL2, FADD,
FADS1, FAIM, FAM117A, FAM131B, FAM163B, FAM184B, FAM219B, FAM43A, FAM78A, FANCB, FANCD2, FAT1, FAT2, FBLIM1, FBLN5, FBXW7, FCHSD1, FDFT1, FFAR3, FGD3, FGGY, FHIP2B, FIBCD1, FKBP14, FLNA,
FLNC, FREM3, FST, FSTL4, FXYD3, GAA, GAB2, GAB4, GABRA6, GABRD, GABRP, GALNS, GALNT18, GALNT6, GATB, GBX1, GCNT2, GDPD5, GFM2, GGACT, GIPC2, GJB4, GLCE, GLDN, GLP2R,
GMDS, GMFG, GNAT2, GNB3, GNG7, GPAT2, GPBAR1, GPCPD1, GPM6B, GPR12, GPR139, GPR158, GPR161, GPR171, GPR26, GPR42, GPR6, GPR83, GPR88, GPRASP1, GPRASP2, GPRIN3, GPX6, GRAP2, GRB10,
GREB1, GREB1L, GREM1, GRIA3, GRIK2, GRIK5, GRIN2A, GRIN2B, GRIN2C, GRM1, GRM3, GRM4, GRM5, GRP, GSG1, GSG1L, GSTO1, GTF2A1, GTF3C6, GTSE1, GUCY2C, GUCY2F, H3C13, H3C14, H3C15,
HAP1, HBEGF, HEBP1, HEPACAM, HINT2, HLA-DMA, HLF, HOMER1, HOOK2, HOXA6, HOXB6, HOXC4, HOXC5, HOXC6, HOXD8, HPCA, HPGD, HPN, HRAS, HRH3, HRK, HS3ST1, HSPB8, HTR1B, HTR2A,
HTR4, HVCN1, ICAM5, ID2, ID4, IDO1, IER5, IER5L, IFI27, IFI27L1, IFI27L2, IFI44, IGFBP4, IGSF10, IGSF9, IKZF3, IL10RA, IL11RA, IL12RB1, IL17RB, IL17RC, IL1RAPL2, IL20RA, IL2RB, INF2,
INKA2, INPP5J, INSIG1, INSYN1, INSYN2B, IQGAP2, IQUB, IRF7, IRGM, IRX4, IRX5, ISYNA1, ITGA5, ITGA9, ITGAV, ITGAX, ITPKA, ITPR1, IVNS1ABP, JPH4, KASH5, KAZN, KCNA10, KCNA4, KCNAB1,
KCND2, KCNH3, KCNH4, KCNIP2, KCNIP3, KCNJ1, KCNJ4, KCNK1, KCNK2, KCNQ3, KCNQ5, KCNS2, KCNS3, KCNV1, KCNV2, KCTD16, KCTD17, KDM3A, KDM4B, KIAA0825, KIAA1549L, KIF26B, KIF27, KIF7, KITLG,
KLF10, KLF14, KLF16, KLF17, KLHL1, KLHL2, KLHL20, KLHL40, KREMEN1, KRT222, KRT72, KRT73, KRT9, L3MBTL4, LAD1, LAMC2, LARS2, LBX1, LCN8, LCT, LCTL, LDHC, LDHD, LDLRAD4, LHFPL5,
LIN7B, LINGO3, LMO2, LPCAT4, LRRC1, LRRC10B, LRRC20, LRRC30, LRRC61, LRRC7, LRRC72, LRRK2, LRRN3, LRTM2, LTO1, LYNX1, LYNX1-SLURP2, LZTS3, MAB21L4, MACROD1, MAFA, MAGEL2, MAL2, MAP3K20, MAP6D1,
MAPK4, MARCKSL1, MAS1, MBTPS1, MC3R, MCF2L, MCHR1, MCM6, MCTS1, MDGA2, MEI1, MEOX2, METTL17, METTL24, METTL8, MFN1, MGAT4B, MGAT4C, MGAT5B, MGLL, MINK1, MMP17, MORC2, MORC4, MOXD1,
MPZL3, MRGPRE, MROH8, MSMO1, MSRA, MTTP, MXD1, MYBL1, MYH13, MYH7B, MYL6B, MYO15A, MYO1A, MYO1B, MYO3B, MYO5B, MYO5C, MYO7B, MYRIP, MYT1L, N4BP2, N4BP3, NAB2, NACAD, NAGK,
NAIP, NAXD, NCAPG, NDUFA13, NDUFB4, NECAB1, NECAB2, NEDD4L, NEK2, NELFB, NETO2, NEU2, NFAM1, NFATC3, NFE2L3, NFYA, NFYC, NGEF, NIN, NKPD1, NKX2-3, NKX6-1, NLRP10, NLRP5, NLRP6,
NME4, NOP14, NOS1, NOXRED1, NPAS2, NPR2, NPTN, NPTX2, NPY1R, NR1D1, NREP, NRIP1, NRN1L, NTF3, NTRK1, NTRK3, NUDT12, NUDT6, NUP35, NXPH1, OAS1, OASL2P, OBSCN, OCM, OCM2,
ODF4, OPRD1, OPRK1, OR2Y1, OR3A1, OR3A3, OR4E1, OR8B4, OSBP2, OSBPL8, OTOF, OTUD7B, OTULINL, OVGP1, P3H3, PACSIN2, PAPLN, PARP12, PARP14, PARP8, PARS2, PAX2, PAX6, PCBD2, PCDH19,
PCDH20, PCDHB11, PCDHB12, PCDHB14, PCDHB2, PCDHB3, PCDHB4, PCDHB5, PCMTD1, PCNX4, PCP4, PCSK2, PDE10A, PDE1B, PDE2A, PDE7B, PDP1, PDPK1, PDPK2P, PDZD2, PELI2, PENK, PER1, PGAM2, PGBD5,
PHACTR1, PHEX, PHLPP2, PHYH, PHYHIP, PIK3C2B, PITPNM2, PITPNM3, PITX2, PIWIL2, PKHD1L1, PLA2G10, PLA2G4A, PLAG1, PLB1, PLCB1, PLCL2, PLCXD1, PLCZ1, PLD6, PLEKHA5, PLEKHG4, PLK2, PLXNA3, PLXNB3,
PMEPA1, PNPLA1, POGLUT3, POLA2, POLN, POLR2A, POSTN, POU4F1, PPL, PPP1CA, PPP1R12C, PPP1R13L, PPP1R16B, PPP1R1A, PPP1R1B, PPP1R9A, PPP1R9B, PPP2R2A, PPP3CA, PPP3R2, PPP4R4, PRCD, PRDM5, PRDM6, PRIMA1,
PRKCB, PRKCH, PRMT8, PRODH2, PROX1, PRPS1, PRR14, PRR19, PRR22, PRR7, PRRT1B, PRRT4, PRSS33, PRSS46P, PRSS56, PRUNE1, PSD, PSMD3, PSME1, PSRC1, PTCD1, PTCHD1, PTGDR, PTK2B, PTPN5,
PTPN7, PWWP2B, PXDN, PYGO1, QRFPR, RAB15, RAB27B, RAB37, RAB39A, RAB40A, RAB40AL, RAB40B, RAB9B, RAMP1, RAP1GAP, RARB, RASD2, RASGEF1A, RASGEF1B, RASGEF1C, RASGRP1, RASGRP2, RASL10A, RASL10B, RASSF7,
RBCK1, RBFOX1, RBM11, RCN1, RCOR2, RDH16, REC8, RECQL4, REM2, RETNLB, RFC5, RFX6, RGS10, RGS11, RGS14, RGS19, RGS2, RGS4, RGS7BP, RGS9, RHBDL3, RHNO1, RHOBTB2, RHPN1, RILP,
RIN1, RIPK4, RNF112, RNF144A, RNF166, RNF183, ROBO3, ROR1, RPL3, RPRML, RPS6KA4, RPS6KA6, RRAGD, RRM2B, RSPO1, RTN4IP1, RUFY4, RUMY1, RUMY2, RUMY3, RUMY4, RXRG, RYR1, S100A3, S100PBP,
SAMD1, SAMD14, SAXO1, SBK1, SBSN, SBSPON, SCARB1, SCN2B, SCN4B, SCN9A, SCRN2, SCRN3, SEC14L1, SEC14L2, SEC14L3, SELENON, SEMA3D, SEMA5B, SEPTIN5, SERPINA7, SERPINA9, SERPINB1, SERPINB6, SEZ6, SFMBT2,
SH2D5, SH3BGRL2, SH3PXD2A, SH3RF2, SHB, SHF, SHISA2, SHISA3, SHISA9, SHKBP1, SIGLEC15, SIL1, SIM2, SIMC1, SIPA1L1, SIRT7, SKIL, SKOR1, SLC10A4, SLC16A6, SLC17A8, SLC1A2, SLC24A4, SLC26A5, SLC28A1,
SLC2A10, SLC39A5, SLC39A6, SLC4A11, SLC4A4, SLC5A1, SLC5A10, SLC5A7, SLC8A2, SLC9B2, SLCO2A1, SLITRK6, SLMAP, SMAD3, SMIM24, SMIM35, SMOC1, SMPD3, SMURF1, SNRNP48, SNTB2, SNTN, SNW1, SNX12, SNX25,
SOCS2, SOHLH1, SORBS2, SORCS2, SORT1, SOST, SOWAHB, SOX10, SOX14, SPACA6, SPACA9, SPAG4, SPAG5, SPATA1, SPATA16, SPATA21, SPATA9, SPHK2, SPINT1, SPMAP2, SPMIP11, SPOCK3, SPR, SPTBN2, SPTSSB,
SRPX, SSBP4, SSTR5, SSX1, SSX2, SSX2B, SSX3, SSX4, SSX4B, SSX5, SSX6P, SSX7, SSX8P, SSX9P, ST8SIA2, ST8SIA3, STAC3, STAR, STARD10, STAT1, STC1, STK26, STK32A, STK39, STRA6LP,
STRN, STX12, SULT2A1, SUMF2, SUV39H1, SV2C, SYCP2, SYNDIG1L, SYNPO2, SYNPR, SYT10, SYT12, SYT2, SYTL5, TACC1, TACR1, TACR3, TAF15, TAOK3, TAS1R2, TBC1D4, TBC1D8, TCEAL3, TCEAL5, TCERG1,
TCF7, TCFL5, TCP11L1, TDRP, TEF, TENT5B, TESC, TESPA1, TFR2, TGM5, TIAM2, TJAP1, TLCD3A, TLE2, TLL1, TLNRD1, TLX1, TMCC3, TMEM114, TMEM116, TMEM132A, TMEM132B, TMEM143, TMEM14A, TMEM158,
TMEM191B, TMEM191C, TMEM254, TMEM263, TMEM278, TMEM86B, TMOD1, TMPRSS2, TMPRSS3, TMPRSS6, TMPRSS9, TMUB1, TNNT2, TOMM70, TOP1MT, TOX3, TP53, TPM1, TPST1, TPTE, TPTE2, TPX2, TRANK1, TRIB2, TRIM17,
TRMT2B, TRPC3, TRPC6, TSBP1, TSC22D2, TTC39A, TTLL11, TTN, TTYH1, TWIST1, TXNL4B, TYRO3, UBE2G2, UGT2B10, UGT2B11, UGT2B15, UGT2B17, UGT2B28, UGT2B4, UGT2B7, ULBP1, ULBP2, ULBP3, UNC13C, UPB1,
UPK3B, USP18, USP41P, USPL1, VASN, VAT1, VIPR1, VSTM2B, VTI1B, VWA5A, VWA7, VWDE, WDR41, WDR54, WDR5B, WDR76, WFDC3, WIPF3, WIZ, WNK4, WNT7A, WSCD2, XRCC2, YIPF1, YPEL2,
ZAR1, ZBTB17, ZBTB18, ZBTB8A, ZC3HAV1, ZCCHC3, ZDHHC12, ZFPM1, ZFYVE28, ZMAT4, ZNF365, ZNF367, ZNF618, ZNF692, ZNF7, ZP1, ZSWIM6
